# AA-14-SG39_0.01uM

Organism: Homo sapiens
Source: Harmonizome dataset NIBR DRUG-seq U2OS MoA Box Gene Expression Profiles
Set type: drug perturbation
Association: gene-drug perturbation associations by differential expression of gene following drug perturbation
Measurement: gene expression by RNA-seq

Dose=0.01uM, (2R)-2-[(4-phenoxyphenyl)sulfonylamino]-5-(1,1,3-trioxo-1,2-benzothiazol-2-yl)pentanoic acid (Novartis, 22083924)

Increased expression (1):
LBHD1

Decreased expression (4):
DNAJB6, PIP4K2C, CCBE1, TUBD1

Link: https://pubchem.ncbi.nlm.nih.gov/compound/22083924
